CPC014 VCAP 6H-BRD-K79404599-10.0
Homo sapiens, Enrichr library LINCS L1000 Chem Pert

Set type: genes differentially expressed after treatment with a drug or compound
Resource: https://clue.io/

Up-regulated or higher (17):
- BAHCC1 (BAH domain and coiled-coil containing 1)
- RRP8 (ribosomal RNA processing 8)
- NAXD (NAD(P)HX dehydratase)
- CA12 (carbonic anhydrase 12)
- POP4 (POP4 ribonuclease P/MRP subunit)
- DIPK2B (divergent protein kinase domain 2B)
- TIMM9 (translocase of inner mitochondrial membrane 9)
- NOTCH1 (notch receptor 1)
- CIZ1 (CDKN1A interacting zinc finger protein 1)
- EP400 (E1A binding protein p400)
- AURKA (aurora kinase A)
- CFAP45 (cilia and flagella associated protein 45)
- CLTA (clathrin light chain A)
- CHMP6 (charged multivesicular body protein 6)
- ARHGAP28 (Rho GTPase activating protein 28)
- MRPL19 (mitochondrial ribosomal protein L19)
- TENT4A (terminal nucleotidyltransferase 4A)

Down-regulated or lower (8):
- ACSBG1 (acyl-CoA synthetase bubblegum family member 1)
- APIP (APAF1 interacting protein)
- ATAD2 (ATPase family AAA domain containing 2)
- AURKA (aurora kinase A)
- GCAT (glycine C-acetyltransferase)
- LYRM1 (LYR motif containing 1)
- MTERF3 (mitochondrial transcription termination factor 3)
- PLCB3 (phospholipase C beta 3)
